# IC-86621-7513

Organism: Homo sapiens
Source: Harmonizome dataset CMAP Signatures of Differentially Expressed Genes for Small Molecules
Set type: small molecule perturbation
Association: gene-small molecule associations by differential expression of gene following small molecule perturbation
Measurement: gene expression by microarray

Increased expression (95):
- ITGA6 (integrin subunit alpha 6)
- EPB41L1 (erythrocyte membrane protein band 4.1 like 1)
- ARHGEF17 (Rho guanine nucleotide exchange factor 17)
- PLAAT2 (phospholipase A and acyltransferase 2)
- AK2 (adenylate kinase 2)
- MST1R (macrophage stimulating 1 receptor)
- RAD51D (RAD51 paralog D)
- RHOQ (ras homolog family member Q)
- KCNK12 (potassium two pore domain channel subfamily K member 12)
- EGFL7 (EGF like domain multiple 7)
- CLSPN (claspin)
- PAFAH1B1 (platelet activating factor acetylhydrolase 1b regulatory subunit 1)
- DYNC1LI2 (dynein cytoplasmic 1 light intermediate chain 2)
- NLRX1 (NLR family member X1)
- ERN2 (endoplasmic reticulum to nucleus signaling 2)
- MSL3 (MSL complex subunit 3)
- RRP1B (ribosomal RNA processing 1B)
- NR4A1 (nuclear receptor subfamily 4 group A member 1)
- OCRL (OCRL inositol polyphosphate-5-phosphatase)
- TFG (trafficking from ER to golgi regulator)
- RARS1 (arginyl-tRNA synthetase 1)
- DAPP1 (dual adaptor of phosphotyrosine and 3-phosphoinositides 1)
- SLC66A1 (solute carrier family 66 member 1)
- KANSL1L (KAT8 regulatory NSL complex subunit 1 like)
- NFKBIE (NFKB inhibitor epsilon)
- CRIP1 (cysteine rich protein 1)
- THY1 (Thy-1 cell surface antigen)
- ADARB1 (adenosine deaminase RNA specific B1)
- VPS53 (VPS53 subunit of GARP complex)
- ZNF710 (zinc finger protein 710)
- EPHA2 (EPH receptor A2)
- OTUB2 (OTU deubiquitinase, ubiquitin aldehyde binding 2)
- DGCR8 (DGCR8 microprocessor complex subunit)
- WDFY3 (WD repeat and FYVE domain containing 3)
- AR (androgen receptor)
- TRPM4 (transient receptor potential cation channel subfamily M member 4)
- ACBD4 (acyl-CoA binding domain containing 4)
- C11orf16 (chromosome 11 open reading frame 16)
- B9D2 (B9 domain containing 2)
- PRDX2 (peroxiredoxin 2)
- MRPL44 (mitochondrial ribosomal protein L44)
- CHST10 (carbohydrate sulfotransferase 10)
- POT1 (protection of telomeres 1)
- SLC5A2 (solute carrier family 5 member 2)
- THBS3 (thrombospondin 3)
- PHLDA1 (pleckstrin homology like domain family A member 1)
- SLC25A37 (solute carrier family 25 member 37)
- DGCR11 (DiGeorge syndrome critical region gene 11)
- EPB41L2 (erythrocyte membrane protein band 4.1 like 2)
- IFI35 (interferon induced protein 35)
- SPPL2B (signal peptide peptidase like 2B)
- PIM2 (Pim-2 proto-oncogene, serine/threonine kinase)
- CAPN7 (calpain 7)
- SOCS7 (suppressor of cytokine signaling 7)
- DDR1-DT (DDR1 divergent transcript)
- PALS2 (protein associated with LIN7 2, MAGUK p55 family member)
- TFAP4 (transcription factor AP-4)
- SAMD4A (sterile alpha motif domain containing 4A)
- INO80B (INO80 complex subunit B)
- CMKLR2 (chemerin chemokine-like receptor 2)
- MAP3K7 (mitogen-activated protein kinase kinase kinase 7)
- LY9 (lymphocyte antigen 9)
- TCF7L2 (transcription factor 7 like 2)
- GALT (galactose-1-phosphate uridylyltransferase)
- JMJD4 (jumonji domain containing 4)
- AKR1C1 (aldo-keto reductase family 1 member C1)
- CLIC4 (CLIC family member 4)
- RPAIN (RPA interacting protein)
- HLA-J (major histocompatibility complex, class I, J (pseudogene))
- GLS2 (glutaminase 2)
- FER (FER tyrosine kinase)
- ZNF419 (zinc finger protein 419)
- AP1S1 (adaptor related protein complex 1 subunit sigma 1)
- SLC23A2 (solute carrier family 23 member 2)
- DEAF1 (DEAF1 transcription factor)
- TUBA4B (tubulin alpha 4b)
- LCP1 (lymphocyte cytosolic protein 1)
- ADAM15 (ADAM metallopeptidase domain 15)
- EFNB3 (ephrin B3)
- PDK2 (pyruvate dehydrogenase kinase 2)
- TJAP1 (tight junction associated protein 1)
- BGN (biglycan)
- CYP3A4 (cytochrome P450 family 3 subfamily A member 4)
- ALPK1 (alpha kinase 1)
- DCAF4 (DDB1 and CUL4 associated factor 4)
- MAPK7 (mitogen-activated protein kinase 7)
- PCGF3 (polycomb group ring finger 3)
- ULK2 (unc-51 like autophagy activating kinase 2)
- STX6 (syntaxin 6)
- DPP4 (dipeptidyl peptidase 4)
- SCNN1B (sodium channel epithelial 1 subunit beta)
- SLC38A7 (solute carrier family 38 member 7)
- ESR1 (estrogen receptor 1)
- ZNF205 (zinc finger protein 205)
- CD47 (CD47 molecule)

Decreased expression (99):
RNF208, NRSN2, KLK8, ZKSCAN3, FAP, SLC67A1-AS, FADS2, SNHG3, GBP2, DGAT1, RNF25, ITGA5, COPZ2, TANC2, IFT81, STARD3, PLXNB3, FBXO31, TMEM209, SMA4, CORT, PLCD1, LAMP5, TCTN2, ZNF211,
PKD2L1, BIRC7, LNPEP, GPR68, NOL10, ST3GAL5, ZDHHC14, ZNF76, PTPRM, MAP3K20, AFAP1, SLC8B1, SLC12A9, TFF2, MT3, PPP2R3B, FBXW7, CHAC1, CST4, AGPAT3, TPSG1, CCDC69, LTBP2, PPP1R9A, SMPDL3B,
USP36, ATP8B2, HDAC7, ZBTB22, TUBG2, DMBT1, TTC23, CRYL1, MAP3K14, LIN7B, ABLIM3, TMPRSS4, KMT5A, DNMT3A, SH2D4A, LTC4S, LZTS3, ELP3, ARRB2, H4C1, SLC16A10, PLEKHB1, TTLL1, GLB1L, FGD1,
GPRIN2, TCP10L3, MICAL3, CRELD1, BEGAIN, ACADS, S100A9, ZNF250, SPAG4, AZI2, ZFP69B, TOP6BL, EFNA3, RIGI, PADI1, SEMA4A, PEX26, HIVEP3, RUSC2, CRYBG3, CEL, SIPA1, PODNL1, LHX6
